# Genes Changed In Oligodendrocytes Of zQ175DN Vs WT PMID32681824

Organism: Homo sapiens
Source: Enrichr library HDSigDB Human 2021
Set type: gene signatures collected for Huntington's disease research
Resource: https://www.hdinhd.org/

Genes (132):
ADGRB3, ADIPOR2, ANK2, ANK3, ANKS1B, APLP1, APOE, ASPA, ATP2B1, CA2, CADM2, CADPS, CDC37L1, CDH18, CDK19, CELF2, CLDN11, CLMN, CNTNAP2, CSMD1, CST3, CTNNA2, CTNND2, DLG2, DMD,
DOCK10, EDIL3, ELMO1, ENPP2, EPHA6, ERBIN, FA2H, FGF12, FGF14, FMNL2, FNBP1, FRMD4A, FRMD5, FTH1, GAB1, GALNTL6, GATM, GJC3, GPM6B, GRIA1, GRID2, GRM3, GRM7, HECW2, HS6ST3,
IL1RAPL1, IL33, KCND2, KCNIP4, KCNQ5, KIF13B, KIRREL3, KLHL2, LRRC4C, LRRC7, LRRTM4, LSAMP, LUZP2, MACROD2, MAGI2, MAL, MAP7, MAPT, MAST4, MBNL2, MBP, MGAT4C, MOBP, NEGR1, NKAIN2,
NLGN1, NRG1, NRG3, NRXN1, NRXN3, PAK5, PCDH15, PCDH9, PDE4B, PENK, PEX5L, PHACTR1, PHLPP1, PLCL1, PLP1, PPP1R16B, PSTPIP2, PTGDS, PTN, PTPRD, PTPRK, QKI, RALYL, RBFOX1, RNF220,
ROBO1, RORA, RTN4, SCD, SEMA6D, SGCZ, SLAIN1, SLC24A2, SORCS1, ST18, ST6GALNAC3, SYT1, TANC2, TBC1D5, TENM2, TJP1, TMEFF2, TMEM132C, TMEM132D, TMEM178B, TMOD2, TRIM2, TSPAN2, TTLL7, TTR,
UGT8, VMP1, WNK1, YPEL2, ZBTB16, ZDHHC20, ZEB2

Study: PMID:32681824
